Organism: Homo sapiens
Source: Enrichr library LINCS L1000 Chem Pert
Set type: genes differentially expressed after treatment with a drug or compound
Resource: https://clue.io/

Up-regulated or higher (21):
ADH5, ADRA1A, ALDH9A1, ALDOA, ANGPT2, ASCL1, ATXN10, C14orf93, CASKIN2, CCL18, CLEC1B, FSD1, GNG5, IDUA, IL16, JMJD7, LSM14A, MARS1, NPHP4, PPP1CA, TCP11L1

Down-regulated or lower (8):
CALU CIB2 CXCR3 DUSP4 ERG28 FBXO38 GNPDA1 LYRM1

Gene list: CPC015 MCF7 24H-quetiapine-10.0
